BAY-61-3606
Homo sapiens, Enrichr library LINCS L1000 Chem Pert Consensus Sigs

Set type: genes differentially expressed after treatment with a drug or compound
Resource: https://maayanlab.cloud/sigcom-lincs/#/Download

Up-regulated or higher (237):
ABCB6, ACAA1, ADO, AGT, AHCY, AIMP2, AKR7A2, AKR7A3, ANKRD10, AP3M2, APEH, ASAH1, ASB13, ASCL1, ASNS, ASS1, ATF4, AVL9, BDH1, BHLHE41, BPHL, C1QBP, CAD, CBS, CCDC51,
CCNB1IP1, CCNL2, CCT8, CD52, CDH1, CEBPG, CFB, CHAC1, CHERP, CHGB, CNDP2, COASY, COG2, CRIP2, CRYL1, CSTF2T, CXADR, CXCL14, DALRD3, DDIT4, DDX11, DDX21, DKC1, DNAAF5, DPAGT1,
DPH2, DSP, DUS1L, DUSP7, EEF1D, EGR2, EIF3M, EIF4EBP1, ENTR1, EPCAM, ESRRA, F12, FABP5, FAH, FAM216A, FAM86B1, FBXW2, FGFR3, FGR, FJX1, FKBP10, FLAD1, FOSL1, GAA, GAL,
GALNT14, GDF15, GGCT, GLOD4, GNL3, GNPDA1, GSDME, GUCY1A1, HEBP1, HLA-DQA1, HSPH1, ID1, IDO1, IFRD2, IMPDH2, IRAK1, JAM2, KAZN, KRT17, KRT18, KRT7, L1CAM, LAMP3, LAPTM4B, LGALS4,
LONP1, LRRC59, LRRC8D, LSM5, MAD1L1, METTL8, MIPEP, MMP12, MPV17, MRPL12, MRPS12, MRPS16, MRPS2, MRPS30, MRTO4, MSLN, MTHFD2, MUC16, MXRA5, NACC2, NAT10, NAXD, NDUFA10, NDUFAF3, NME1,
NOAZFP, NOLC1, NOP16, NOP2, NOP56, NPM3, NSMF, NUP210, NXT1, OBSL1, ODC1, OLFM1, OXA1L, OXLD1, P4HTM, PABPC4, PAN2, PCDH17, PCK2, PDE4DIP, PGC, PHB2, PHGDH, PIGG, PMS1,
POGK, POLE3, POLR2H, POLRMT, POMZP3, POSTN, PPIF, PPRC1, PRMT1, PRR7, PSAT1, PSPH, PTDSS1, PTK6, PTPRN2, PUS1, PUS7, PYCR1, QDPR, RABGGTB, RAMP1, RBM8A, RBP1, RCBTB1, REPIN1,
RET, RFC5, RPL36, RPS5, RRP1B, RRS1, RUVBL1, RXYLT1, S100A2, SCG2, SCG5, SCLY, SERPINI1, SH3YL1, SHMT2, SIRT3, SKP2, SLC12A7, SLC1A3, SLC1A4, SLC25A15, SLC3A2, SLC4A4, SLC7A1, SLC7A11,
SMIM7, SPATA20, SPON1, SRM, SS18L1, SST, ST6GALNAC2, TBC1D16, TCTN1, TERF2, TIMCC, TIMM13, TIMM9, TMEM147, TMEM259, TMEM97, TMX2, TNFAIP2, TNFRSF10B, TOMM20, TRAPPC3, TRAPPC6A, TRIAP1, TRIB2, TRIM66,
TRMT1, TSPAN3, TUBG1, TWNK, UBE2G2, UBE3B, WDR3, WDR43, XPOT, ZDHHC4, ZNF24, ZNF593

Down-regulated or lower (249):
ABCA8, ADAM10, ADGRG6, ADI1, AKAP12, AKAP7, ALCAM, ALDH1A3, AMIGO2, ANP32E, ANPEP, ANXA1, ANXA3, AOC1, APOD, ARID4B, ATP9A, AZGP1, BAZ2B, BBX, BNIP3L, BPI, BTG1, C2CD5, CAMK2N1,
CARHSP1, CAV1, CAV2, CCN2, CCNA2, CCNG2, CD200, CD55, CDA, CDC25B, CDH19, CDK14, CDKN2C, CEACAM1, CEACAM6, CEACAM8, CENPU, CFD, CFI, CFLAR, CITED2, CLC, CLEC2B, COL1A2, COL5A2,
COX7B, CPM, CSGALNACT1, CSRP1, CST7, CTDSP2, CXCL12, DAAM1, DAB2, DCAF6, DEFA4, DHRS3, DLC1, DLGAP5, DLK1, DMD, DOCK4, DPYD, DPYSL2, DST, EDN3, EFEMP1, EFHD1, EMP2, ERBB2,
F2R, FCGBP, FERMT2, FGF13, FN1, FOXO4, FRYL, FSTL1, FUT8, GABPB1, GALC, GBE1, GLIPR1, GLRX, GNE, GPR37, GPRC5A, GPX3, GTPBP8, GULP1, HBB, HBD, HBP1, HGF, HMGCR,
HNMT, HOXB2, HOXB7, HOXC6, HPGD, HSPA2, ID4, IDI1, IFI16, IFI6, IFIT1, IGFBP5, IL13RA2, IL1R1, INPP4B, INSIG1, INTS3, ITGB5, JADE2, JAM3, JARID2, JCHAIN, KIF20A, KRT15, KYNU,
LAMA4, LANCL2, LGALS1, LGALS3, LGR4, LHFPL2, LOXL2, LRRC17, LTBP1, LTF, LXN, LYZ, MAGED1, MAP4K4, MATN2, MEIS2, MGLL, MGST3, MLLT11, MMP9, MS4A3, MSRA, MT1X, MTUS1, NAV3,
NCOA2, NDC80, NDRG1, NEDD9, NEK7, NR2F2, NRP1, NUSAP1, OLFM4, PBXIP1, PCCB, PCOLCE2, PCSK5, PDCD4, PDGFC, PDGFD, PDGFRA, PFKFB3, PHACTR2, PLAT, PLCB1, PLIN2, PLOD2, PLP1, PLPP3,
PLSCR4, PNRC1, POLE2, PPP1R12A, PRG2, PROM1, RAB15, RAPGEF2, RASA1, RBPMS, RCAN1, RHOB, RHOBTB3, RNASE2, RND3, S100A8, S100A9, S100P, SC5D, SCGB1D2, SCPEP1, SELENOP, SERPINB9, SFRP1, SGK1,
SH3BGRL, SKP1, SLC12A2, SLC16A4, SLC24A3, SLIT2, SMAGP, SMC4, SMURF2, SORL1, SPOCK1, SPTBN1, SRGN, STAR, STMN1, STOM, SYNM, TBC1D9, TCF4, TCN1, TENT5A, TENT5C, TFDP2, TFPI, TGFBR3,
TIPARP, TLE4, TMEM135, TMEM50A, TMSB15A, TMX4, TNFSF10, TPM4, TSPAN13, TUBA1A, UAP1, UCP2, UGP2, USP9X, VAMP8, VAT1, WDTC1, WNT5A, WWTR1, YPEL5, ZBTB38, ZEB1, ZFPM2, ZHX2
